# FLI1 KD HUMAN GSE27524 CREEDSID GENE 1601 UP

Organism: Homo sapiens
Source: ChEA3 benchmark signatures
Content: genes that go up after a single transcription factor is knocked out, knocked down or overexpressed (GEO study)

Genes (398):
CLIP3, CDC42EP3, SDC2, LXN, NLRP1, DRAM1, PGM1, GBE1, PKNOX2, PIM1, TNFSF4, GRN, CHST2, CPE, CHPF2, TJP2, UBE2L6, KDR, PDGFRB, TGFBR2, CHST15, ANGPT1, WWTR1, KIF5C, THSD7A,
TNFSF18, CDH2, LPL, RIN2, PDGFRL, IGFBP5, DAAM2, LMCD1, JAM2, SUSD5, PDP1, GSDME, ZFP36, COL6A2, TENM3, FGL2, RHOBTB1, EMP1, L1CAM, BMP5, GEM, STON1, UNC5C, NUPR1, RFTN1,
HEY1, MME, RHOC, CCNG2, SORBS2, SERPING1, FUT8, MATN2, CRISPLD2, NR4A2, CRYBG1, PPFIBP1, NUAK1, HEBP2, P4HA2, POSTN, LOX, EHD2, LGR4, PTGS2, DKK1, CRELD1, KCNMB4, LUM, CXCL8,
ITPR1, STC1, TGFBI, GSN, STXBP1, EDN1, LRRC32, TGFB1I1, DNAJB9, ARHGAP29, FAM114A1, NR2F1, ETHE1, SERPINE1, TP53I3, SPP1, SPRY2, GPX3, MEF2C, CRABP1, KIFAP3, MYO6, COL1A2, SCRG1, IL7R,
FKBP9, IGFBP2, GAS7, SLC17A5, EYA1, C1R, NID2, MMP10, FILIP1L, COL6A3, PRSS23, FRMD4A, ABCA8, SOSTDC1, CCPG1, LTBP1, CTSO, ADGRL2, RNASE4, DPYD, ROBO1, GAS2, AQP1, DAB2, PLAT,
MAP3K7CL, TRIL, GPRC5A, RAB27A, GPNMB, JUNB, PCTP, BACH2, SEMA6D, OSMR, SVIL, POLD4, ITGA1, TAGLN, LMO2, PLK2, OAS1, DCN, TMEM100, TNIK, ALDH1A3, FHL1, PPP1R3C, SPRY1, PLCB4,
CA12, ENDOD1, CD44, AHNAK2, ITGAV, NEDD9, TRPS1, HTRA1, ATP10D, RTN1, TRIM62, SYNPO, COL11A1, PTPRE, FAM110B, PAMR1, CALHM2, SLC22A4, PPIC, BBOF1, PLAU, NRP1, CTSF, SPATA20, GAP43,
S100A3, ARHGAP44, EDNRA, FOXC1, IGFBP3, CRYAB, GUCY1A2, CYP1B1, LARP6, BGN, STK32B, FOS, S100A4, BBOX1, IFI44L, VLDLR, COL3A1, ANOS1, SEMA3A, PMP22, ITGA4, PTX3, LAMA4, DACT1, SH3BP5,
PCOLCE, ACTG2, MYLK, SNX7, UBE2H, MYLIP, COL4A1, CXCL14, CD59, LTBP3, IFITM1, ADM, CUL7, IER3, SLC12A8, PTPRO, LTBP2, TGFB2, GFPT2, MAGED2, PRL, WNT5B, SYNGR3, PDZRN3, IL33,
CALCOCO1, RPS6KA5, PRG4, MYOF, PLSCR4, MANBA, PDLIM1, WIPI1, MGLL, LHFPL2, OPTN, ZCCHC24, SLAMF1, KDELR3, RASL11B, DENND2B, KLF3-AS1, MTUS1, S100A2, P3H4, PAPSS2, LRP1, RPS6KA2, TFPI2, SNAI2,
RNASET2, P3H2, MICAL1, ITGA2, EHD3, ARSJ, CYTL1, TRAM2, SAT1, GAA, TGFBR3, FBN1, DDIT4, SPARC, NDRG1, VCAM1, IRF9, ABHD4, LEFTY2, SLC14A1, ROR1, IGFBP6, SMAD3, ITPRID2, LIF,
NBL1, KLHL24, SIGLEC15, COL15A1, SNED1, COL5A3, LIPA, INHBE, CXCL12, BHLHE40, LGALS3, EFEMP2, SASH1, DSP, HGF, SELENOP, LINC00312, ADRB2, COL18A1, CEMIP, EPAS1, CFI, HEG1, FOXO1, RAI14,
DCHS1, DPYSL3, ANXA4, HMGCL, TMEM45A, CCL2, DLK1, F2RL1, S100A10, LRRC15, LYPD1, PHLDA1, EPS8, NT5E, MIR22HG, SYT11, LRP10, BTG1, RGS4, COL4A2, SEMA3C, TNFSF15, ENC1, TSC22D1, ARMCX1,
PNRC1, TM4SF1, CD9, ORAI3, MMP2, LINC00342, SPOCK1, MARCHF3, CSGALNACT1, MVP, LAMC1, OLFML2A, NR3C1, KCTD12, FAP, MFAP4, SULF1, TPM1, TNS3, TSPAN5, MGP, COL5A1, NEFL, TPST1, MXD4,
GATA6, LAMA5, TDO2, OLFML2B, NID1, NES, BNC2, RGS20, NNMT, CLU, A2M, RGS16, SORL1, INPP1, CRABP2, TFPI, GUCY1B1, DACH1, LRRC17, UPP1, CORO2B, SPARCL1, FZD7, SEMA6A, SERPINF1,
PDLIM3, SOX9, COL1A1, FAR2, SOBP, CAMK2N1, LOXL2, SYNE3, TACC2, PDZD2, CDH13, COLEC12, ZFHX4, PID1, PDGFRA, THBS3, PTN, IGFBP7, TLE1, VCAN, TFAP2B, SRPX, SLC5A3
